Organism: Mus musculus (genes given as human orthologs)
Source: Harmonizome dataset GEO Signatures of Differentially Expressed Genes for Gene Perturbations
Set type: gene perturbation
Association: gene-gene associations by differential expression of gene A following perturbation of gene B
Measurement: gene expression by microarray

Increased expression (285):
SNX9, GJC3, RSPO2, TBR1, MYB, MGP, TRPM8, CUX2, HCN2, MRPL28, AP3S2, SLC2A4, STXBP4, IFT80, CPB1, RTP4, FAM131B, SLC27A5, IFIT2, KCTD2, ABRACL, EPHA1, CLDN23, TBXT, PHETA2,
CACNA1B, COQ8B, DAB2, PDCD7, ALAS2, CLDN1, SEMA6B, TGIF2, GSTM1, LIF, DLGAP4, CEP164, HDGF, OPN4, EYA2, GRHL2, SERPINB2, ACOT11, INPP5D, CACNG1, SORD, CTSW, CXCR4, BMP15, WBP4,
PROCR, OXLD1, IL18BP, CXCL6, SEPTIN9, KIAA0319L, XPO7, ALDOA, GBP4, CAPN2, DDX20, RGS18, CTRL, AP5S1, ABCA4, TUBGCP5, NFS1, CRK, RAD9A, AOAH, DPPA2, DOCK1, ZFP36L2, ALDH7A1, CAPZA2,
TAGLN3, SPZ1, LRRC1, SEMA7A, MOXD1, KDELR3, TRIM59, FUT9, N4BP2L1, S100PBP, DDX60, EPYC, PRG2, CABP2, TBX6, SDCBP2, CD86, LTBP1, FCER1G, FHIP2A, EVA1A, ESR2, GPR31, FCRL1, TRAF4,
OASL, KLRC1, SLC14A1, HOXD12, REP15, TEAD3, WWP1, ENDOD1, ATP12A, CNN1, CCK, ME2, GLRB, MAGI2, FBH1, VPS18, KLHDC8A, CARF, ACOX3, IFIT1B, MYH8, TMEFF1, NANOG, HOXA10, EBI3,
PI15, TSTD2, USP16, KCNK13, ARF5, CPA1, SNTA1, FHL2, USP18, SART3, SCX, OAS1, PXK, TFEC, KCND3, APBB1IP, KLK11, MEIG1, DRC4, PRUNE1, MLF1, SETD7, AMPD3, ELOVL4, ETV5,
CD177, UNC5B, AKR1C3, ANKRD22, XIRP1, BAG5, DDX4, CRYGB, SAYSD1, GBP6, ZFR2, CAV1, PRKAB1, HNRNPH1, UPP2, MCF2, DMBT1, HIPK1, ZIC1, BDKRB2, TLE3, EIF4ENIF1, CHGA, FN3K, FOXD3,
PURA, LPIN1, TSKU, NEU3, ZNF235, F2RL1, CNNM1, IDH3B, GPR50, RPL21, MYO1G, BIRC5, HINT1, CELA2A, PCDHA12, HOXD11, PUM1, INO80B, DGKZ, NDUFB7, CMPK2, ASTN1, MPEG1, CELSR2, AEN,
KHDRBS1, KCNK10, TEKT2, INSM1, CPSF4, SRR, YTHDF3, PRSS2, KEAP1, TK1, RUNX1T1, SLCO1C1, TP73, CCNB2, RHOH, RND2, NKX2-2, VAX2, RSPH1, EPHB6, IRF7, SYT3, EPHA8, PHGDH, IL3RA,
FABP4, CD244, TEX14, ORC1, ATP5IF1, NT5C3A, ZNF207, IFIT3, F7, TNFSF10, CABP7, SLC2A3, DNM2, NRIP2, CTRB2, IFI44, ZBP1, CCT4, MARCO, KCNJ2, TOMM40, BRK1, TULP2, CSPP1, SLFN13,
NONO, PRXL2C, CFP, HOMER3, CIDEA, TRIM15, KRTAP1-3, NOS2, CYP2B6, FAM227B, ADAM20, EPS8L3, CIP2A, RSAD2, ATP6V0C, CCR3, SPATA19, BTK, MOSPD2, MECOM, AFF4, VKORC1, CBLC, DDIT4, BRAP,
FNDC7, WFIKKN1, SSTR5, LAT, RNF6, GGACT, GPNMB, RAG1, MYO1H, CTDSP1

Decreased expression (194):
GABRR2, LINGO1, INSR, RBPJL, GKN1, ATRX, PLAG1, STX7, MRPL41, C1QTNF4, GMPR, PYCR1, AURKAIP1, ADAM2, MC1R, INTS12, PSMC3IP, SLC26A2, ROR2, SLC5A6, INSM2, GRM8, APOD, KCNA5, UCK1,
CD163, KCNQ1, NUCB1, WFDC1, TSPAN2, TSSK3, NDRG2, MASP2, TM7SF3, SMARCA5, WIF1, SLC7A4, IGFBP7, UBE2D4, ACTR10, EMP2, NUDT19, SMAP1, ANKRD46, TRAPPC6A, TSSK1B, HOXC9, HNRNPLL, VEGFB, PLA2G6,
SPP2, TALDO1, RNF19A, ERAL1, TPGS2, CXCL2, ARHGDIG, GCC2, CAAP1, GIP, CDH23, EFEMP2, SENP3, ARL4A, CTNNBL1, DNAH5, MYBPC3, BTF3, CYP39A1, MYF5, TNFAIP2, POLE3, FAM131A, PTK6, PRAP1,
RHOD, SLC25A14, CCNT2, PCDHB15, SOWAHA, TRIM33, ANKRD27, RFWD3, CD8B, SH3BGRL2, PSMC6, MRPS26, HLA-DRA, ZNF319, ARHGAP27, GPR37, BLMH, KDM5A, SIRT7, ATP5F1D, ERGIC2, INHBA, CAPRIN1, UBE2F, CXCR2,
APRT, USP36, NUP88, ABR, TGM1, AIM2, UBXN6, SPDEF, MNAT1, ETFA, CNTD1, PPP1R14B, NT5C1B, TAS1R1, AUP1, PUDP, FABP5, SLC25A24, GHR, GPX3, CA13, TRIM13, NRSN1, OVCA2, FAM8A1,
MBOAT1, RBBP8, SAT1, P4HB, PEX19, MARVELD3, ST3GAL3, METTL13, PYGM, SKI, FABP6, PSMC3, PLA2G12B, SLC41A2, RAD23B, KLK6, FMC1, POU5F1, CAMKV, PDX1, PTPRG, LRRC8C, GBX2, ERBIN, PGPEP1,
ICOS, KLF6, TUBB6, CLPX, HFE, TMEM168, GABARAP, HSPA4, PRTN3, ASNS, ENPP1, PCF11, FOXA1, MMD2, LRP8, NSMCE1, TTC36, LRRC14, MMP11, PLAC1, IGFBP1, ITGA7, MPRIP, DNAJC15, FGF11,
KRT83, TBCE, SV2A, PNKP, GMFG, VPS4B, PSMB6, CXCL17, CHRNB3, MTCH1, DEPDC1, CCL22, TNFRSF1B, RTN3, MUC20, KAT6A, DNAJC5, SYT8, PIM2

Gene set: ABCA1_OE_GDS2303_189_mouse_LDL receptor-deficient livers
Study: GDS2303
Link: http://www.ncbi.nlm.nih.gov/geo/query/acc.cgi?acc=GDS2303
